Organism: Homo sapiens
Source: Enrichr library Diabetes Perturbations GEO 2022
Set type: genes differentially expressed in disease samples or models against controls
Resource: https://appyters.maayanlab.cloud/#/Gene_Expression_T2D_Signatures

Up-regulated or higher (175):
NTNG1, MYO1D, LGALS1, SLITRK6, ENDOU, HLF, GJC1, CENPW, ENPP2, CHRNA4, MIMS2, SPRN, CIT, LMO7, PON3, KLK6, STXBP6, IGFBP7, PLEKHD1, ALDH1A1, SYT7, DAGLA, SPTSSB, COX7A1, PTPN3,
COL8A1, SMPX, ALPK1, GPR4, ETV1, KL, SOCS2, SYNGAP1, ELOVL7, IGF2, PTH2, RORA, ADAMTS3, NPY, KLF9, GPR63, KCNC2, PRSS48, NPVF, MCTP2, GBX2, LTC4S, ZDHHC22, SLC24A2, CCK,
UBE2V1, LRRTM1, MLIP, COX6B2, ASPA, CPNE9, IGFBP2, PROX1, PLEKHG1, CELF2, SHOX2, SGK1, CLDN1, MCHR1, PDP1, PRKCH, KCNJ13, EPHA7, NEXN, SYNPO2, THAP6, GRID2IP, LHX9, GPR12, RGS3,
VAV3, ABHD12B, GNG8, HSD17B7, AHNAK2, PRR32, HSPB1, REPS2, RASGRP1, TRPM6, PCP4L1, KGD4, NR2F1, XYLT2, NRN1, CDKL5, SHISA6, ZMAT4, EGR1, DENND4A, ERC1, GRM4, SLC7A8, GABRB2, SLC19A3,
SOSTDC1, SH3D19, RTN4RL1, POFUT4, CLMN, IGF1, RBP1, SLCO2A1, DPPA3, GRM1, FXYD1, EPHA4, SLC17A7, ADRA2B, FOLR1, CKS2, OTX2, ATXN1, TOP2A, NECAB1, TTR, SEL1L3, OPALIN, MAN2A1, ADARB1,
TRPC3, PTPN4, PVALB, LEF1, BOK, CAMTA1, GABRD, FOXP2, TANC1, GJB1, MEDAG, ANO5, COX7B2, NR4A2, MYO18B, PTK2B, STUM, GBE1, NPAS2, TNNT1, ZRANB1, PLEKHF1, FOXP1, SYCP3, OCIAD2,
GABRA4, RGS4, RGS16, SLC4A5, RAB37, GNG13, ADCY1, COX6A2, MYL2, NSMF, NRIP3, PRKCD, MOSPD1, AGRP, MGST3, SEMA7A, OXR1, CREG1, F5, EPN3, TCF7L2, RAMP3, RGS7BP, WFDC2, FOS

Gene list: GSE127056 FatDiet 8Wk Mm Chip Hypothalamus
Study: GSE127056
